# BF-63-DQ96_10uM

Organism: Homo sapiens
Source: Harmonizome dataset NIBR DRUG-seq U2OS MoA Box Gene Expression Profiles
Set type: drug perturbation
Association: gene-drug perturbation associations by differential expression of gene following drug perturbation
Measurement: gene expression by RNA-seq

Dose=10uM, Thrombopoietin Receptor (TpoR) Agonists;Signal Transduction Modulators targeting MPL (Novartis)

Increased expression (33):
- DDIT4 (DNA damage inducible transcript 4)
- PGK1 (phosphoglycerate kinase 1)
- PPDPF (pancreatic progenitor cell differentiation and proliferation factor)
- LOC112694756 (uncharaterized LOC112694756)
- LDHA (lactate dehydrogenase A)
- CA9 (carbonic anhydrase 9)
- CST3 (cystatin C)
- BUD31 (BUD31 spliceosome associated protein)
- TPI1 (triosephosphate isomerase 1)
- GAPDH (glyceraldehyde-3-phosphate dehydrogenase)
- NNMT (nicotinamide N-methyltransferase)
- CRYAB (crystallin alpha B)
- SERPINE1 (serpin family E member 1)
- MT2A (metallothionein 2A)
- SAA2 (serum amyloid A2)
- C1QL1 (complement C1q like 1)
- S100A9 (S100 calcium binding protein A9)
- RPS18 (ribosomal protein S18)
- RPL18A (ribosomal protein L18a)
- FAM162A (family with sequence similarity 162 member A)
- PLOD1 (procollagen-lysine,2-oxoglutarate 5-dioxygenase 1)
- GUK1 (guanylate kinase 1)
- ACTR1A (actin related protein 1A)
- PER1 (period circadian regulator 1)
- TMSB10 (thymosin beta 10)
- SCNN1A (sodium channel epithelial 1 subunit alpha)
- C11orf24 (chromosome 11 open reading frame 24)
- ALDOC (aldolase, fructose-bisphosphate C)
- C19orf33 (chromosome 19 open reading frame 33)
- MYL6 (myosin light chain 6)
- C5orf46 (chromosome 5 open reading frame 46)
- SLC2A1 (solute carrier family 2 member 1)
- HRCT1 (histidine rich carboxyl terminus 1)

Decreased expression (13):
HSPA1A, PDLIM1, RNPS1, TRIM16, CDK4, NIP7, JPT1, SNX22, HSP90AB1, GLO1, SNAPC1, VAMP1, ZNF791
